# Pentamidine (isethionate)_NCI-H2122

Organism: Homo sapiens
Source: Harmonizome dataset Tahoe Therapeutics Tahoe 100M Perturbation Atlas
Set type: drug perturbation
Association: gene-drug perturbation associations by differential expression of gene following drug perturbation
Measurement: gene expression by RNA-seq

Pentamidine (isethionate) perturbation in NCI-H2122 cell line (Tahoe Therapeutics)

Increased expression (100):
EGFR, MYH9, EZR, HSP90B1, NALF1, ANKRD11, ADGRB3, NAMPT, TRA2A, PLEC, TEAD1, ELL2, RIGI, MGAT5, COL6A3, MYO10, HSP90AB1, HSP90AA1, SMAD3, IGF2BP2, ATP11A, HNRNPA2B1, APP, NPM1, TAF15,
PTK2, KRT18, THSD4, TLN1, SPTBN1, RPS12, CDK6, FHIP1A, VPS41, YEATS2, PPP6R3, PDE10A, VCL, KIAA1958, TP53BP2, EEF1D, SEPTIN9, SKP1, PCBP2, CMIP, MAP4K4, MYCBP2, RAB7A, YBX1, CELF1,
CAPRIN2, RALGPS2, SLC38A2, NPTN, ASAP1, JUN, UVRAG, EIF5B, ERRFI1, HSPH1, ATP13A3, ST14, BNIP3, OSBPL10, GMDS, NME7, ZNF609, STAT3, SLTM, HERC4, RPL4, SIPA1L3, RND3, PEAK1, ROBO1,
MARCHF6, RNF19A, IGF2BP3, ASAP2, EEF2, PRKDC, GSK3B, CHD6, ZC3H11A, CHMP2B, NOP58, NAV2, LRCH1, RPS3, SRSF11, PAN3, TCERG1, PGK1, RAP1B, TENT4A, CCNY, DIAPH3, CNOT4, KDM2A, BZW2

Decreased expression (100):
ITGA2, CEMIP, ATP2C2, ATOSA, GRB10, CEACAM5, FTH1, S100A9, PDE4D, IGFBP3, BACE2, PITPNC1, GAPDH, TPT1, MDM2, OSMR, LPP, KRT17, SBF2, SLC24A3, ANTXR2, ESYT2, POTEF, RPL19, LRRFIP1,
ZMYND8, AKAP13, RALA, FNIP1, RB1CC1, RAD51B, TXNIP, NR3C1, SOX4, TXNRD1, ARHGEF4, SAMD4A, TMSB10, BMPR2, CEACAM6, KATNBL1, RBM47, FN1, TM4SF1, LAMC2, NT5C2, FMNL2, MXD1, SOS2, TMEM87A,
SERPINB1, RICTOR, SLC25A37, CDK13, DSCAM, PARD3, GRAMD1B, SMOC1, PRRC2B, HLA-A, KDM7A, FOXP1, SENP6, TMCC3, AKAP9, IMMP2L, CD55, PRDM1, FOXO3, RAI14, PHLDA1, CCNI, WASF2, RNF213, S100A10,
BNIP3L, MBD5, BAZ2B, RREB1, CSGALNACT1, AGFG1, ATP1B1, UBE2H, PLAUR, MAGI2, DOCK4, MAST4, AHNAK, PLCB1, SLMAP, KLF6, RSF1, SERPINE2, FBXO11, SLC38A1, ITGA3, CSTB, ZNF638, TRIP12, KYNU
